# Cytokine Environment Influence Skin-Derived GSE123320 1

Organism: Homo sapiens
Source: Enrichr library RNAseq Automatic GEO Signatures Human
Set type: genes differentially expressed between conditions of a GEO RNA-seq study

Up-regulated or higher (249):
WDR43, SV2C, ABHD6, CAMSAP2, RPL10A, GNL3L, YBX1, NOLC1, HLA-DQA1, GNG4, MEX3B, MAK16, DIMT1, FKBP1A, PON2, TWNK, OXCT2, PAX2, HAAO, LTV1, SLCO5A1, NOB1, IGF2BP3, FHL2, ABCE1,
CENPS-CORT, ZNF827, PTRH2, MRPL32, NOP16, SIM1, CYB5B, TAC1, ASB1, RAN, USP43, DAPK1, UBE2FP3, PTPRK, PGM2L1, PHF21B, SYT4, UTP14A, HLA-DPA1, ETF1, IL31, ASTL, DDIAS, NCS1, WNT1,
GRB2, SLC25A32, AARD, HMGCS1, VMA21, CHRNA6, GRWD1, SNRPD2, NOP2, SHANK1, MARCKS, RPL8, ENTREP1, MT-CO3, HSPBP1, GAR1, HS3ST1, FLT1, CLNK, SLC39A14, JARID2, IL33R, INAVA, SYNCRIP, TWF1,
TRAPPC6A, UQCRC2, CCT5, SORBS1, AASS, DACT1, NKD1, DDX18, SERBP1, CERS6, PLEKHB1, GPC1, RPL14, UBXN8, LRPPRC, LIF, RPS16, FBL, ACTG2, MRTO4, YDJC, DIABLO, CMSS1, NIFK, CNKSR2,
ZNF80, CCDC167, PARPBP, SNU13, SIRPG, GLT1D1, GAD1, URB2, EIF5A2, CPXM1, CCDC59, FAM110B, LIPG, ACKR3, H2AX, PIP5K1B, PAICS, CALCA, HNRNPF, SH2D1B, MT-CO2, HK2, SLC28A3, NCOA5, MPP7,
HLA-DPB2, CCN1, MLLT1, CCDC86, ADAT2, HSPE1, ANKRD37, SH3RF2, RNF138, BEX3, RRS1, ATXN10, MT-ATP6, ARB2BP, POLE3, RRP15, MYO10, SNRPF, BMERB1, PUM3, NPTX2, SLC6A17, MBNL1, RNPS1, RPS7,
WLS, SATB1, BICDL1, NR4A1, FBXL21P, HDC, UCK2, HTR2B, PROK2, LYAR, CSGALNACT1, PNO1, TOP1MT, DIRAS3, BYSL, PRPS1, NUDT11, TM2D2, SMPDL3A, ADAMTS3, SH2D5, SLC25A4, POLR1C, PAK2, GNB4,
MBOAT1, LY9, TNFRSF21, SHISA3, SEMA5A, SLC25A27, SLC22A17, UTP4, CHGB, HLA-DRA, AKAP12, DDX27, CABLES1, OPA1, CAV1, S1PR3, TMEM14A, IGSF3, NKRF, LDLRAD3, PES1, CXCL8, MT-ATP8, NUCLEOLIN, ARHGAP20,
HORMAD2, HLA-DPB1, PSME3, COCH, NIP7, S1PR1, MAP2K3, LRRC43, SH3BGRL, GART, ABCC4, PAK1IP1, DDX21, TNS3, RAB4A, B3GNT4, MAGI1, JAG1, RIOK1, ADGRA3, RRP12, DHX33, ADSL, TMEM33, EEF1E1,
MT-CO1, BTF3, ATP5F1E, FILIP1L, HEYL, DST, TBC1D4, TSR1, DBF4, BASP1, SCHIP1, NIPAL4, FOXA1, CDH1, IFRD2, CD24, PRDM15, PPM1G, UBAC2, NR1D1, RYR2, RAPGEF5, MAP2K6, NTRK3

Down-regulated or lower (250):
LPAR5, MINDY2, PRF1, LTB, ANTXR2, TRDC, FCRL3, NECAB3, MREG, SSBP3, PLOD3, DDR1, DLK2, CALHM2, TXK, PPP1R13B, ARSG, MMP25, C3orf18, PPP2R5B, PPFIBP1, TMC6, BICD1, TSC22D4, NAPSA,
GLI2, HUWE1, PXN, ATOSB, NOTCH2NLA, TOR4A, GDPD5, DPF3, ZER1, S1PR4, AC234582.1, AMDHD2, PLEKHH3, PIAS3, INPP4A, XX-FW81066F1.2, SMIM10L2A, ZFYVE28, TRBJ1-6, MAP3K5, MAP6, TMCC2, CYTH4, NT5E, MAP7,
USP46, TNC, BMF, GFRA2, DENND3, RCAN1, ACAP1, RIMKLA, TBC1D2B, AL031664.1, ZMIZ1, RETREG2, LST1, GBP1, GTF2IRD1, FMNL3, TRABD2A, CKAP4, ITGAM, KLHL17, TGFB1I1, UBXN10, PRSS30P, PPP1R26, DBN1,
LZTS1, DISC1, NIBAN2, TNIP2, TLR6, TNFRSF1A, ACAP3, DNAJC6, EHBP1L1, SPHK1, YAP1, CH17-472G23.4, NFATC2, RGS3, DHRS13, DEF6, P3H4, LPAL2, HPGD, LAT2, ZFHX2, ITGB7, KLHDC7B, ATG2A, PBXIP1,
CEACAM1, ZBTB22, FCER2, NOTCH1, CD276, KCTD11, TMEM63A, MYPOP, CYB561, SEMA4C, RAP1GAP2, ALAS1, STT3B, LOXL1, SYNE3, VASN, LTBP3, RAB3D, RALGDS, CARMIL1, CARD11, HS1BP3, GLUL, RUSC2, RBM22P2,
RCN3, PERM1, SH3BP5, ARRB1, CFH, MILR1, GLMP, LASP1, APBB1, PIEZO1, KRT79, STARD8, TSPAN32, MAP3K6, CNTNAP1, LATS2, MUC1, SMPD1, RASA3, LYL1, NUDT14, B4GAT1, APOL3, TNFRSF14, ARHGAP45,
ABTB3, NOL4L, HOPX, RILP, DAGLA, PSTPIP1, CCND3, CACNB1, NACC2, IL17RE, PPIP5K1, AK4, ABCD2, ABTB2, CD80, PIK3R5, PTP4A2, NOTCH2, N4BP3, ZNF395, PLEKHN1, UAP1L1, SLC16A6, FAM53B, PRR12,
LINC02694, SLC16A3, TDRKH, ADGRG5, JUP, ABC13-47488600E17.1, RTEL1, TSPAN17, LSR, ZFP91-CNTF, ZDHHC18, CD300A, STX3, RP11-458D21.5, DPP4, B3GNT9, ST6GALNAC6, HBEGF, SH3BP2, RASGEF1A, LRRC3, INF2, SAMD10, PHYHD1, DYNC1H1,
TUBG2, TFE3, MATK, ARHGEF1, KCNQ1, TAMALIN, PIK3R6, RASA2, TMEM45B, UNC13D, PHTF2, ENO2, AHDC1, FLYWCH1, GRK4, FLOT1, ATP13A2, NFIA, ATP6V0A1, NFATC3, ST3GAL5, ABR, OPTN, FAM114A1, SPTAN1,
PLXNA3, ACSL6, IRAK2, SLC4A2, SCAND2P, PRSS23, PPM1M, RAMP1, TOR2A, ITGA5, IKBKE, BIN1, TPM2, CFAP126, ITGAL, LTA, PRR5L, NFE2L3, HIPK2, AQP3, GAS2L1, DRAM1, ANK1, SMAD3, KLF13

Study: GSE123320
